Gene list: CPC003 PC3 24H-suloctidil-10.0
Species: Homo sapiens
Database: Enrichr library LINCS L1000 Chem Pert
Set type: genes differentially expressed after treatment with a drug or compound
Resource: https://clue.io/

Up-regulated or higher (71):
- ABL1 (ABL proto-oncogene 1, non-receptor tyrosine kinase)
- ADCY2 (adenylate cyclase 2)
- ADH5 (alcohol dehydrogenase 5 (class III), chi polypeptide)
- ADRA1A (adrenoceptor alpha 1A)
- AHNAK (AHNAK nucleoprotein)
- AIRIM (AFG2 interacting ribosome maturation factor)
- AKR1C2 (aldo-keto reductase family 1 member C2)
- ALDH1L1 (aldehyde dehydrogenase 1 family member L1)
- AMT (aminomethyltransferase)
- AMZ2 (archaelysin family metallopeptidase 2)
- APOE (apolipoprotein E)
- APOOL (apolipoprotein O like)
- AQP1 (aquaporin 1 (Colton blood group))
- ARHGAP28 (Rho GTPase activating protein 28)
- ARHGEF15 (Rho guanine nucleotide exchange factor 15)
- ARID5B (AT-rich interaction domain 5B)
- ASB6 (ankyrin repeat and SOCS box containing 6)
- ASRGL1 (asparaginase and isoaspartyl peptidase 1)
- ATP6V1E1 (ATPase H+ transporting V1 subunit E1)
- AVIL (advillin)
- BATF (basic leucine zipper ATF-like transcription factor)
- CA12 (carbonic anhydrase 12)
- CACNA1D (calcium voltage-gated channel subunit alpha1 D)
- CBFA2T2 (CBFA2/RUNX1 partner transcriptional co-repressor 2)
- CBLL1 (Cbl proto-oncogene like 1)
- CCDC144A (coiled-coil domain containing 144A)
- CCDC22 (CCC complex scaffolding subunit CCDC22)
- CCL25 (C-C motif chemokine ligand 25)
- CCNA2 (cyclin A2)
- CDH3 (cadherin 3)
- CDHR1 (cadherin related family member 1)
- CEP76 (centrosomal protein 76)
- CFAP45 (cilia and flagella associated protein 45)
- CHMP4A (charged multivesicular body protein 4A)
- CHRDL1 (chordin like 1)
- CLCN7 (Cl-/H+ antiporter 7)
- COL1A1 (collagen type I alpha 1 chain)
- CORO1A (coronin 1A)
- CROCC (ciliary rootlet coiled-coil, rootletin)
- DDX18 (DEAD-box helicase 18)
- DLGAP1 (DLG associated protein 1)
- DLGAP4 (DLG associated protein 4)
- DNAI2 (dynein axonemal intermediate chain 2)
- DNMT3L (DNA methyltransferase 3 like)
- DPT (dermatopontin)
- DSG2 (desmoglein 2)
- DTL (denticleless E3 ubiquitin protein ligase adapter)
- DUSP22 (dual specificity phosphatase 22)
- EHD1 (EH domain containing 1)
- ELAVL1 (ELAV like RNA binding protein 1)
- EMC7 (ER membrane protein complex subunit 7)
- EP400 (E1A binding protein p400)
- ERLIN1 (ER lipid raft associated 1)
- ESR1 (estrogen receptor 1)
- FBXO11 (F-box protein 11)
- GNB5 (G protein subunit beta 5)
- GTF3C1 (general transcription factor IIIC subunit 1)
- HEMK1 (HemK methyltransferase 1, mitochondrial release factors N(5)-glutamine)
- JUN (Jun proto-oncogene, AP-1 transcription factor subunit)
- NAXD (NAD(P)HX dehydratase)
- NOTCH1 (notch receptor 1)
- PHKB (phosphorylase kinase regulatory subunit beta)
- POLD4 (DNA polymerase delta 4, accessory subunit)
- PRB1 (proline rich protein BstNI subfamily 1)
- PTK2B (protein tyrosine kinase 2 beta)
- PTPRF (protein tyrosine phosphatase receptor type F)
- SLC27A3 (solute carrier family 27 member 3)
- SNCA (synuclein alpha)
- SYNGR3 (synaptogyrin 3)
- UBE2C (ubiquitin conjugating enzyme E2 C)
- VAV3 (vav guanine nucleotide exchange factor 3)

Down-regulated or lower (26):
ALPL, ASTN1, C2CD2, CAPN10, COL5A1, COPE, COX7A2, DAXX, ID4, IFNA14, IGFALS, IL6ST, INHBE, IQCH, MYL9, NOX1, OXCT1, PAFAH1B3, PDE4DIP, POU3F2, PPID, PTPN13, PTPRF, STAT5B, TCF12,
TRAM2
